# TP53 (DataSet_01_68)

Organism: Homo sapiens
Source: KnockTF
Method: differential expression after knockdown or knockout of a transcription factor or cofactor; direction is not given

Most changed genes, in the source's order (500):
PLXDC2, KRT19, INMT, FBP1, LAMA4, BCHE, CDS1, HBD, ADH1A, PPARGC1A, KIF26B, TP53, DDO, MPO, ACKR2, TUBAL3, IFI27, ACSM1, RENBP, MET, MAP3K8, RAB36, CRTAM, PI16, ZNF431,
HAPLN1, THBD, NT5M, B3GALT2, TGM7, PARD3, ITIH3, UPK1A, ANKRD19P, ENO3, TNNC2, KRT17, GBP4, SOD3, MX1, ZBTB26, ATP9B, ALOX5AP, SPACA5, HEY2, PLPPR4, GDF11, ASB5, SLC7A11, ZNF254,
RELN, PPP1R2B, IGFBP2, GARNL3, SLITRK2, IFIH1, KRT14, TAT, DCLRE1B, SFRP2, NRN1, TGM1, H4C5, MYL4, PDYN, MT1H, OR4D9, ESR1, FOXE1, TREM1, H2BC17, PSG1, APLP2, LMO2, MYL2,
MTMR7, LRTM2, WNK4, GPR32, INHBE, WWTR1, VN1R1, ZNF366, GPR4, UCN, TBKBP1, FBXL7, RTP4, A2M, RGS16, IL6, FOLR3, NUS1, ACP5, CTSS, COL8A1, FMO5, GDPD3, ASPN, GLDN,
PRIMA1, PDIA2, CLTCL1, MEPE, GPAT4, ZNF19, TRHDE, DQX1, GOLGB1, SPATA22, LMTK3, NPR3, VWF, ZNF579, CYLC1, NFE2L3, TTLL13, BACE2, HPCAL1, HRNR, OR2AE1, SLC37A1, TUBD1, CEP72, CCL5,
CCN3, LONP2, UCP2, SDS, KCTD17, PDE1B, RLN3, BTN1A1, TTC21A, CREB3L3, EPHA10, FAT2, PEG10, RIBC2, HSD11B1, FOSL2, GOT1L1, CD180, ADCY5, NIM1K, KIF5C, ANKRD40, GABARAPL2, LIPC, HOXD4,
CXCL14, SLC28A3, NFIA, PRELP, LAMC3, STOX2, CYP4F12, PIGR, FOXQ1, C1QA, PKD2L2, SARDH, PENK, ZNF467, GHSR, ZNF43, NUDT12, TMEM255A, SPIC, LEAP2, PPP1R13L, NTRK3, CCL20, LCP1, IFIT2,
PDIA3P1, CSN3, MBOAT2, DCDC2, ARG2, ODF1, BRAF, SEMA4A, FGF8, BARX2, MYO1F, SERPINB2, MYBPHL, FEV, IFIT1, PAGE2B, PTPN21, RYR3, RTN4RL1, MEGF8, PDK3, IQSEC3, RRAD, LGALS9, PPIL4,
RASL12, ADGRG6, NCOA2, HTRA4, BFSP1, APCDD1, TIPE2, SLC9A7, CD40LG, TNFSF10, RAP2B, NLGN3, PLA2G2A, CD40, SUSD2, PAGE2, SERPINB7, C4A, DLX6, CHST1, SOX18, NOTCH4, KRTAP12-3, CREB3, TEX9,
RPS6KA5, FGD2, CLEC3B, JPH1, CYP2A13, FOXL1, MYH11, ARHGAP28, CD36, DMBX1, FGF10, MYBPC2, VMAC, OGFRL1, MYOM3, PRSS35, TEP1, THTPA, SMAD9, TNNT1, CLEC2B, ZNF526, PDE6A, RNASE11, ASRGL1,
PLA1A, NANOS2, INA, ARHGAP20, MIA2, P2RY1, HORMAD2, IRX1, GPR21, XG, LAPTM5, PLK2, LRP2BP, EBF2, CEBPA, TRPC4, GABPA, RARRES1, GAST, GNPNAT1, RHO, SSB, IFIT3, TNK1, KBTBD11,
ARFGEF1, IL23R, ENTPD7, PADI3, ALDH1A3, BAALC, H1-8, FLJ46257, ARL10, FHIT, HERPUD2, MGAT2, PDCD1LG2, ARK2C, IGSF11, NAALADL2, LHFPL1, RPL3L, HORMAD1, SERF1B, ZNF460, PLCL1, ATXN7L2, KEL, CPEB3,
WIF1, EHD3, SERPINA4, TRIM67, RALGPS1, CLDN16, LILRB4, S100A16, CRNN, AHSG, CDX1, BMP5, SH2D2A, GPR132, ITIH2, PDK4, LIF, GRTP1, GALNT13, ATG16L2, MYLK2, STOX1, CACNA1E, BAZ2A, TNFSF13B,
B3GNT7, CCL13, XKR9, ADGRL3, DNAJC3, ORM1, SUDS3, ELAPOR1, SLCO2B1, POLR3G, GNB4, CTSV, KRT12, CNTNAP2, EPHA1, TNRC6C, MAFK, C2, MEP1B, TLE1, ATF7, KCNS3, DND1, TEDDM1, SLAMF6,
CCDC3, LYZL2, CEP76, RHBDL1, KCNK16, SLC8A1, PAPPA, GOLT1B, OAS1, CD247, ZMYND15, NTNG1, DRC10, RUSC2, MASP1, NHS, PALM2AKAP2, NEUROD6, ACSS1, KLRB1, CLIC3, GUCA1B, FAM3D, BORCS5, IFT88,
RHCE, LTB4R, ABCD2, RBM38, TINAG, SLC7A10, SYPL2, BNC1, IRF6, TRAT1, APOC4, MOB1B, ADI1, CCDC22, LMLN, PTPRG, NKX6-2, ZPBP, BST2, ZNF572, GPX3, TNFRSF13B, ETNK2, SLC7A4, ESPNL,
WNT5A, DIRAS3, DLG5, OR8G1, TMC6, ARHGEF15, PON3, CLSTN2, ALDH1B1, ATOH1, CSF2, LINC00312, HBE1, CHI3L1, CBX4, PLPP4, RDH16, OR52K2, FA2H, NMU, HLA-DPB2, SERPINB9, LOXL4, RRAGD, TGFBR1,
HLA-DQA1, KCNB2, CDH5, SGPP2, MARCO, EDA2R, POU3F1, PDZD4, CIAO2A, UGT1A9, ACTL7B, TBC1D22A, FRAT1, IGFBP3, SEMA4G, CLIC6, CAPN7, HBB, PLOD2, TXNL1, PLA2G1B, ADAMDEC1, POF1B, LTB, CCL28,
PKN3, POLI, TRIM47, IFI6, CENPC, OR2T6, CHAF1A, VEGFD, OSTN, SV2B, CYP2W1, FMO3, PLEKHA7, USP28, ASCL3, OAS3, SPATA3, LRRC4C, SERPINE1, DYNC1I1, SLC16A13, KIF1A, RHBDL3, PLEKHA6, CRP,
ATG4D, STC1, GLIS2, NSMCE3, IRX5, LRATD2, CCL4L1, PYGO1, SPATA18, NOX5, CPN1, HES4, NEU2, CH25H, CHRNA4, ADAM30, ZNF556, CCL27, SMAD5, PTP4A1, PIP, NUP43, EVI2B, OLFML1, SLC6A16
